CPC006 HEC108 6H-geldanamycin-10.0
Homo sapiens, Enrichr library LINCS L1000 Chem Pert

Set type: genes differentially expressed after treatment with a drug or compound
Resource: https://clue.io/

Up-regulated or higher (40):
- DAZAP2 (DAZ associated protein 2)
- CNOT7 (CCR4-NOT transcription complex subunit 7)
- KRT31 (keratin 31)
- CPED1 (cadherin like and PC-esterase domain containing 1)
- AAK1 (AP2 associated kinase 1)
- PRNP (prion protein (Kanno blood group))
- DPF2 (double PHD fingers 2)
- NR4A2 (nuclear receptor subfamily 4 group A member 2)
- CNTN1 (contactin 1)
- PHGDH (phosphoglycerate dehydrogenase)
- PTMA (prothymosin alpha)
- APAF1 (apoptotic peptidase activating factor 1)
- CRY2 (cryptochrome circadian regulator 2)
- IL16 (interleukin 16)
- ALMS1 (ALMS1 centrosome and basal body associated protein)
- HEY1 (hes related family bHLH transcription factor with YRPW motif 1)
- ASRGL1 (asparaginase and isoaspartyl peptidase 1)
- EIF4B (eukaryotic translation initiation factor 4B)
- H1-10 (H1.10 linker histone)
- PAN2 (poly(A) specific ribonuclease subunit PAN2)
- RRP1B (ribosomal RNA processing 1B)
- RPA2 (replication protein A2)
- KIF15 (kinesin family member 15)
- C5 (complement C5)
- ELOVL6 (ELOVL fatty acid elongase 6)
- ERLIN1 (ER lipid raft associated 1)
- HSPH1 (heat shock protein family H (Hsp110) member 1)
- INTS9 (integrator complex subunit 9)
- ITGA8 (integrin subunit alpha 8)
- DEFB1 (defensin beta 1)
- STX1A (syntaxin 1A)
- MVB12B (multivesicular body subunit 12B)
- RTN3 (reticulon 3)
- C1orf56 (chromosome 1 open reading frame 56)
- P2RY2 (purinergic receptor P2Y2)
- CDHR1 (cadherin related family member 1)
- LAMP2 (lysosome associated membrane protein 2)
- C2CD5 (C2 calcium dependent domain containing 5)
- AP3B1 (adaptor related protein complex 3 subunit beta 1)
- EPN2 (epsin 2)

Down-regulated or lower (19):
SPAG7, HLF, BABAM2, DUSP1, DICER1, DLEC1, ADAR, BEAN1, FOXG1, EHD1, DPT, C10orf95, KRIT1, PYGL, ZNF862, FPR2, CCDC40, PPP2R2D, COPS8
